Gene list: Dorzolamide (hydrochloride)_LOX-IMVI
Species: Homo sapiens
Database: Harmonizome dataset Tahoe Therapeutics Tahoe 100M Perturbation Atlas
Description: Dorzolamide (hydrochloride) perturbation in LOX-IMVI cell line (Tahoe Therapeutics)
Set type: drug perturbation
Association: gene-drug perturbation associations by differential expression of gene following drug perturbation
Measurement: gene expression by RNA-seq

Increased expression (100):
PTMA RPS3 RPS6 TMSB10 RPS12 HSP90AB1 RPL37A EIF1 RPL4 FTL RPL23 RPL12 RPS19 RPL26 RPS2 MT2A RPS17 RPS8 RPL36 RPL35A RPL5 RPL17-C18orf32 RACK1 HSP90B1 RPL18
RPL13A RPLP1 YBX3 RPL9 RPL31 RPLP2 CALM1 RPL35 RPL37 RPS27A PRRC2C NPM1 LUC7L3 RPS14 RPL19 RBM25 RPL30 HSP90AA1 RPS15A KTN1 RPS13 NUP58 SET TAF1D TPI1
NAP1L1 ZNF292 RPS27 FTH1 ENO1 PNISR ERO1A UQCRB RBPJ TOP2A WSB1 RPL27 EIF3A DDIT4 NACA RPL11 ATF4 NOP58 RPS18 GOLGA4 ENO2 KIF5B YBX1 SERPINE1 RPS4X
VIM RPL34 ANP32B PFN1 SRRM2 IGFBP3 PPP1R15A RPS16 ARL6IP1 RPL7 RPL10A EGLN1 RNF145 KMT2E SREK1 TLN1 TOMM20 SLC2A3 RPL14 TPM3 MXI1 PABPN1 HDGF HSPD1 SEC61G

Decreased expression (100):
GAPDH EXT1 PRKG1 EFNA5 PLEKHA5 GPC6 AKAP12 SLC8A1 ADAMTS6 PTPRG AHNAK NALF1 LSAMP SAMD3 MMP12 TRIO KIAA1549L NTM RUNX1 ASPH PHACTR1 CDH13 SRGAP1 VCL SMURF2
PTK2 SAMD4A MYO10 PBX3 KIAA1217 NAV1 SDCCAG8 CDK6 HMGA2 MAPKAP1 SIPA1L3 CD44 FRMD6 IMMP2L DST ANK3 MSR1 ADAM19 MACF1 ABL2 USP34 KCNQ5 FNDC3B TMPRSS15 DOCK4
NEDD4L LPP LIMS1 MAML2 TPT1 MAP4K4 ALCAM FN1 MAP3K20 DSCAM ZNF804A C2CD2 RBMS3 NETO1 KCNMA1 ANO6 BMAL2 AGAP1 PLOD2 FOXP1 ERRFI1 ANTXR2 SASH1 LIMCH1 SIPA1L1
VPS13B SUPT3H ZEB1 DPYD PTCHD4 TNNC1 NABP1 APBB2 CDK14 BRIP1 IGF2BP2 CALD1 EIF4G3 RAI14 RBMS1 ELL2 PARD3 BPTF PDE4D RIGI JMJD1C FMNL2 DYNC1H1 CTSB PTPRK
